Gene set: AB-26-BE29_1uM
Species: Homo sapiens
Database: Harmonizome dataset NIBR DRUG-seq U2OS MoA Box Gene Expression Profiles
Description: Dose=1uM, Bis(5-amidino-2-benzimidazolyl)methane targeting PLG, PROC, TPSAB1, TPSB2 (Novartis, 2387)
Link: https://pubchem.ncbi.nlm.nih.gov/compound/2387
Set type: drug perturbation
Association: gene-drug perturbation associations by differential expression of gene following drug perturbation
Measurement: gene expression by RNA-seq

Increased expression (41):
RPS2, SERP1, GALR3, UBA52, LMNA, KCNN3, COX8A, SEC61A1, FAU, TIMP1, TUBB, RPL28, NAA38, KRT17, ROMO1, MT1E, SOHLH1, MFAP2, COX6B1, PHPT1, SCAMP3, SSR4, NDUFA3, HMGA1, CST3,
NDUFA11, NF2, TMEM258, OLFML3, RPL15, MRC2, RPS15, CTSD, S100A2, PPP4C, DNPH1, SNRPB, TKT, ATOX1, NDUFA13, S100A6

Decreased expression (65):
RPL11, PABPC4, MTCH1, DHRS2, CTNNA1, LRRC37B, EEF1A1, RPL23, MAGEA3, RBM3, RPL30, RPL10A, RPS27A, NPC2, NME1-NME2, RRAD, ARHGEF19, MED12, RCN1, PSMD8, JPT1, DNMT1, HNRNPD, RPL9, INTS4,
FAM47E-STBD1, MCM3, MFN2, RPS4X, CUTA, CLPTM1L, ZSCAN29, ZNF410, MTMR12, NDN, MAGEA4, RPL27A, RPL34, RBPJ, SSH1, ELMO2, TARDBP, GSDME, KCMF1, STAT1, KLK6, EMC8, LDHB, RBM22, RPL4,
DHX38, RPS8, TRIM8, UBAP2, BTN3A3, SRFBP1, PKM, AFG3L2, KANK2, RPL6, BCL7B, RPL14, RPS11, CISD1, GCFC2
